Organism: Homo sapiens
Source: Harmonizome dataset Carcinogenome Chemical Perturbation Carcinogenicity Signatures
Set type: small molecule perturbation
Association: gene-small molecule perturbation associations by differential expression of gene following small molecule perturbation
Measurement: gene expression by L1000 assay

Increased expression (15):
SSBP2 TBP NOTCH1 JADE2 RPL39L UBQLN2 CCL2 MYLK NUDT9 P4HTM AMDHD2 E2F2 CCDC92 PTPN14 UBR7

Decreased expression (27):
- LDHD (lactate dehydrogenase D)
- CD320 (CD320 molecule)
- PCNA (proliferating cell nuclear antigen)
- CCNB1 (cyclin B1)
- CASP7 (caspase 7)
- POLR2I (RNA polymerase II subunit I)
- CDKN1B (cyclin dependent kinase inhibitor 1B)
- DHRS7 (dehydrogenase/reductase 7)
- THAP11 (THAP domain containing 11)
- DNM1L (dynamin 1L)
- PGAM4 (phosphoglycerate mutase family member 4)
- ST6GALNAC2 (ST6 N-acetylgalactosaminide alpha-2,6-sialyltransferase 2)
- ISOC1 (isochorismatase domain containing 1)
- GNAS (GNAS complex locus)
- GRN (granulin precursor)
- NOX1 (NADPH oxidase 1)
- CASP3 (caspase 3)
- EGF (epidermal growth factor)
- COX6B1 (cytochrome c oxidase subunit 6B1)
- HMGCS1 (3-hydroxy-3-methylglutaryl-CoA synthase 1)
- RGS2 (regulator of G protein signaling 2)
- ZNF586 (zinc finger protein 586)
- PADI1 (peptidyl arginine deiminase 1)
- PSENEN (presenilin enhancer, gamma-secretase subunit)
- NUP85 (nucleoporin 85)
- KCTD2 (potassium channel tetramerization domain containing 2)
- TBCB (tubulin folding cofactor B)

Gene set: CRCGN013_HEPG2_24H:O18
dieldrin 1.27 um perturbation at 24 h in HEPG2 (Carcinogenome)
